Organism: Homo sapiens
Source: Enrichr library LINCS L1000 Chem Pert Consensus Sigs
Set type: genes differentially expressed after treatment with a drug or compound
Resource: https://maayanlab.cloud/sigcom-lincs/#/Download

Up-regulated or higher (246):
ABHD2 ABR ACAT2 ACSL4 ADH5 ADO AHNAK AK4 ALAD ALCAM ANKRD11 ANXA5 AOC1 APLP2 APOD AQP1 ARMCX2 ASCL1 ASGR2 ATP10B ATP1A2 ATP8B1 BASP1 BCL6 BPIFA1
BZW1 C4BPA C4BPB CALCA CANT1 CANX CAVIN3 CDH2 CDK6 CHI3L1 CHL1 CIZ1 CLC CLDN3 CMPK1 COL9A3 CREB3L1 CRP CTSC CTSG CYP1B1 CYP2E1 DACH1 DDIT4 DHCR24
DMBT1 DMD DNALI1 DNMBP DTX4 E2F2 EDN3 EEF1D EGR2 EGR3 EIF3A EIF5B ENO1 EPHB2 EPHB3 ERBB3 ERBB4 ERLIN2 ETNPPL ETS1 F3 FABP1 FADS3 FBP1 FBXO2
FCER1A FCHO1 FGA FGB FGF1 FGFR1 FGL1 FKBP5 FOXG1 FZD2 GALNT10 GALNT6 GATM GCA GGH GRAMD2B GREB1 GREM1 GRN GSN HBD HELLS HIP1 HK3 HLA-B
HP HS3ST2 HSPA1A IL17RB IL1R1 INSIG1 IPO13 IRS2 KCNN4 KIF14 L1CAM LASP1 LGALS3 LMO3 LRIG1 LRP4 LRRN3 LSM5 LSP1 LST1 LTBP2 LXN MAB21L2 MAMLD1 MAOA
MAOB MBOAT7 MGLL MIA MID1IP1 MLC1 MPST MT1E MT1F MT1G MT1H MT1HL1 MT1X MT2A MT3 MUC2 MYB MYH11 NBPF10 NEDD4L NFATC3 NFIB NOS1AP NOTCH2 NOTCH2NLA
NPIPB3 NRGN OLA1 OLFM4 OXA1L OXTR P4HB PABPC3 PAK1 PCP4 PDCD4 PDZK1 PEG3 PGLS PIH1D1 PLA2G2A PLAT PLEKHB1 PLEKHJ1 PLXNB3 PMP2 POLG2 PPIG PPP2R3A PTDSS1
PTGIS PTPRO PUF60 RAB11FIP1 RAMP1 RARRES1 RBM34 RELN RNASE2 RNASE3 RPS27L RPS4Y1 RRBP1 RTN3 RUBCNL SCD SCRG1 SEMA3C SEMA6A SERPINA7 SERPINB10 SGK1 SHMT1 SIRPA SLC15A2
SLC30A1 SLC43A3 SLC4A4 SLC75A1 SORL1 SPI1 SPINK1 SRI SRSF1 SSB STXBP2 SUZ12 TCN1 TESC TEX2 TF TFCP2L1 TFF3 THBS1 THBS2 THBS4 THNSL2 TKT TLR4 TMEM176A
TMEM176B TNFSF13 TNFSF14 TP53I3 TRIP6 TSPAN8 TST TUBA4A TUBB2B TUBB3 TXN TXNDC9 UCHL1 VDAC1 VGF WDTC1 WFDC2 WIPI1 WWP2 ZFP36L2 ZNF43

Down-regulated or lower (248):
MOCOS, DDRGK1, ELOVL4, STEAP1, PFN2, ABCG1, FXYD3, ALDH1A2, POLR2I, S100P, TBC1D9, RGS5, S100A8, PRKD3, CNN3, MXRA7, ATP6V1E1, DIPK1A, MMP13, PDE4D, FGFBP1, CD2, MMP1, TMPRSS11E, CST6,
SLC25A11, CLCA2, BTG3, MCAM, FUCA1, FYB1, SCEL, ANXA10, JMJD6, SPRR1B, DDX39A, COL6A2, CRNN, CHMP4A, SCGB1D2, GPM6B, JAG1, CCL20, NECAP1, VAMP3, BMP2, NID2, MMP9, TBC1D8, MANSC1,
STAT4, KMO, PLVAP, COL6A3, DDX10, RHCG, ID4, NMU, SCML2, DUSP5, ICAM2, CHST15, SRC, ALDH1A3, SFN, CRISP3, PRF1, JUP, PCSK2, ALX1, OPHN1, SLC1A1, NELL2, PDLIM3, GUCY1A1,
S100A9, LGALS2, KLRB1, SPRR3, ARHGAP29, SLPI, ARHGAP25, LCK, IKZF1, LYZ, NVL, SNAI2, DSG3, NDUFB2, DCK, AKAP12, MTCL1, GZMK, GZMH, ENO2, HPSE, ATF3, PRKCQ, FASTKD5, TSPAN7,
TRIM16, YAP1, HDDC2, S100A7, KCNJ2, REEP1, PARP2, CCL5, CKB, TSPAN13, RND3, YPEL5, SVIL, BMI1, SCNN1A, CHN1, TDO2, CASD1, CNPY3, CAV1, GBP1, PGBD5, KIFAP3, CSTA, PTCH1,
CYB561, CCL19, QPCT, PIN1, PIK3CA, PI3, AKAP9, MICALL1, CAV2, KLK10, KRT13, NOTCH3, CD8A, CLEC2B, CXCL10, TGFB1I1, LAMB1, S100A10, ADAMDEC1, RAI14, TGM1, ADIRF, COL15A1, TNFSF4, POU2AF1,
ATP6V1D, PRKCZ, KYNU, RGS2, IRF1, PLEKHM1, MMP11, CHI3L2, ATP9A, CTSK, RASGRP1, LUM, COMMD3, AQP3, KRT16, TMEM147, GATA6, DSP, ITFG1, CD200, CASP4, KRT17, WSB2, PLS3, PBK,
ANGPT1, SERPINF1, TOX, MPZL2, TBC1D31, GZMB, GJA1, COX6B1, ALDH3A1, VLDLR, CIB1, TRIB2, PJA1, SPARCL1, ENTPD4, VCAM1, SERPINB2, LPAR6, CD3D, WT1, FRZB, SERPINB9, VPS28, ZNF423, GZMA,
COL5A2, MLF1, KRT6A, KRT81, CCNB1, STAM, SPRR1A, HLA-DQA1, HLA-DPA1, PSMB9, LOXL2, CXCL13, TRIB3, CYP26B1, CXCL11, GCLC, CD69, NXN, GCH1, PERP, GPRC5A, PITX1, DSC2, TNFRSF21, PGF,
FAM13A, GNG11, PPP1R3C, NPR3, PRDX2, ITGA8, CD34, SDC1, ISCU, CRABP2, BTN3A3, CSRP2, AKR1B10, PLA2G4A, IL7R, CXCL9, FST, COL11A1, EGLN3, ID1, CRCT1, NGRN, TCF4

Set: Domperidone
